Gene set: CPC009 HCC515 6H-methylprednisolone-10.0
Species: Homo sapiens
Database: Enrichr library LINCS L1000 Chem Pert
Set type: genes differentially expressed after treatment with a drug or compound
Resource: https://clue.io/

Up-regulated or higher (71):
ATP6V1E1, WASHC3, CCDC81, ERG, BMP10, GTF2H2B, WIPF2, ACO2, AURKA, EPS15, INF2, FLNA, APBA1, SMYD3, AAGAB, ERG28, EHD2, ZNF821, IGHM, HPCAL1, ARFIP1, ARID5B, CACNG5, ALDH6A1, CCNF,
EPOR, AP3S2, CEP85, PAGR1, COPZ2, AGO2, DPM2, BCAN, ETF1, BCL6, GP2, CLCA2, CDC45, AGER, CLDN15, CYP51A1, APEH, ING1, ABCD3, CYTH1, BTBD2, LGI1, ANXA7, SLC14A2, MBNL1,
CPN2, ADH5, CASP6, ARIH1, GUCY1B1, BCAP29, ADRA2A, PHGDH, LAP3, SMNDC1, C1orf35, TRIM13, DMWD, DPT, APOE, CREBBP, DNAJA2, PPP1R17, ADRA2B, PCM1, FLT1

Down-regulated or lower (32):
- AGPAT3 (1-acylglycerol-3-phosphate O-acyltransferase 3)
- AGPAT4 (1-acylglycerol-3-phosphate O-acyltransferase 4)
- ARHGAP28 (Rho GTPase activating protein 28)
- ASAP2 (ArfGAP with SH3 domain, ankyrin repeat and PH domain 2)
- ATP2B3 (ATPase plasma membrane Ca2+ transporting 3)
- BDH2 (3-hydroxybutyrate dehydrogenase 2)
- BHLHE40 (basic helix-loop-helix family member e40)
- BIN1 (bridging integrator 1)
- BNIP3 (BCL2 interacting protein 3)
- CALU (calumenin)
- CARMIL1 (capping protein regulator and myosin 1 linker 1)
- CAT (catalase)
- CDC14B (cell division cycle 14B)
- CHD8 (chromodomain helicase DNA binding protein 8)
- CMAS (cytidine monophosphate N-acetylneuraminic acid synthetase)
- COX7A2 (cytochrome c oxidase subunit 7A2)
- CREB1 (cAMP responsive element binding protein 1)
- DLEC1 (DLEC1 cilia and flagella associated protein)
- ERAP1 (endoplasmic reticulum aminopeptidase 1)
- F7 (coagulation factor VII)
- GFAP (glial fibrillary acidic protein)
- IFNAR1 (interferon alpha and beta receptor subunit 1)
- ITIH4 (inter-alpha-trypsin inhibitor heavy chain 4)
- LHX1 (LIM homeobox 1)
- LSM14A (LSM14A mRNA processing body assembly factor)
- NR3C1 (nuclear receptor subfamily 3 group C member 1)
- NTRK2 (neurotrophic receptor tyrosine kinase 2)
- NUS1P3 (NUS1 pseudogene 3)
- RAC2 (Rac family small GTPase 2)
- RECK (reversion inducing cysteine rich protein with kazal motifs)
- SH3BP5 (SH3 domain binding protein 5)
- XBP1 (X-box binding protein 1)
